# CYP4F3

Organism: Homo sapiens
Source: Harmonizome dataset LINCS L1000 CMAP CRISPR Knockout Consensus Signatures
Set type: gene perturbation
Association: gene-gene associations by differential expression of gene A following perturbation of gene B
Measurement: gene expression by L1000 assay

cytochrome P450, family 4, subfamily F, polypeptide 3. This gene, CYP4F3, encodes a member of the cytochrome P450 superfamily of enzymes. The cytochrome P450 proteins are monooxygenases which catalyze many reactions involved in drug metabolism and synthesis of cholesterol, steroids and other lipids. This protein localizes to the endoplasmic reticulum. The enzyme starts the process of inactivating and degrading leukotriene B4, a potent mediator of inflammation. This gene is part of a cluster of cytochrome P450 genes on chromosome 19. Another member of this family, CYP4F8, is approximately 18 kb away. Three transcript variants encoding two different isoforms have been found for this gene. [provided by RefSeq, Nov 2010] (NCBI Entrez Gene Database, 4051)

Increased expression (250):
FIS1, SELL, PRMT1, RPS4Y1, CST3, NRN1, DNAJA3, EIF5A, TFF1, ANXA6, MRPL23, CXCL13, CXCL12, ENO2, ASCL1, RAD23B, PPP3CB, CDH3, MAP7, ATP6V1D, LTA4H, DCXR, CST7, SLC5A6, F12,
BCL11A, HPGD, GATD3, IKBKE, SPARC, BIRC5, ASH2L, TARP, NUCKS1, EIF1AY, HOPX, XPO7, RPL36, SRC, THYN1, SFTPA2, IL7R, LYRM4, GPX1, PRKCQ, MSRB2, ITGAE, AP1S2, MYH10, ZNHIT1,
LRBA, CD177, CDC42, CLCN3, PFDN5, GZMK, SPINK2, PCYOX1L, GSTO1, RANBP1, BEX1, ABHD10, S100A7, SOX11, PKIG, CD52, B3GNT1, PHB2, RPA2, FKBP10, CD2, RETREG1, KIF1B, RPA3, TAF15,
ESD, STX8, BST2, NHP2, SLC25A11, MPDU1, PDAP1, CREBL2, CAPZB, GADD45G, SRSF1, ATRAID, TCF4, GABARAPL2, ZNF652, DET1, GANAB, SELENOW, SERPINB6, WDR7, PLPBP, ERLIN2, NEBL, SMARCD2, BASP1,
NOC3L, NDUFA3, PRKAG1, CITED1, GOT2, PIGB, SFTPD, CD27, PSMC3, ENPP2, ATP5MC2, LTF, LTB, COPS7A, GALNT7, GTPBP8, MYL6B, DDOST, GPX3, NIPSNAP1, CPVL, RFC2, PRDX2, RRM1, MRPL40,
USP14, UFSP2, GPD1L, DNASE1L3, DPYSL3, SULT1B1, HMBS, NDUFC1, NUP37, BRCA1, HSBP1, JCHAIN, PAFAH1B3, RCAN1, BCKDHA, RBBP4, AKR7A2, FASN, SLC26A3, MRPS7, FCMR, OAZ2, CAPG, SAMHD1, CNTNAP2,
FAM30A, TMEM204, SLC25A4, FSD1, MTHFD1, ADGRE1, RNASE6, ECI2, SKIC8, DNAJC7, CCN5, RPL35, MRPL17, SMCO4, RER1, POP5, SEPHS1, SUCLG2, MLEC, MANF, AMD1, NBL1, FXYD6, DHPS, TRAPPC2L,
GVINP1, SEMA3C, RBMS3, FAM162A, NDN, EIF4B, RPL26, POLA2, PRPF19, FGR, SPINK4, PDIA3, LMNB1, ETFB, CASC3, LGALS13, ERGIC3, POLR2L, CA14, DNAJC24, FBN1, CSTPP1, EPAS1, CLNS1A, PGC,
AP1S1, MMP12, HMOX2, ACP6, NDUFA7, SNRPD2, ALDH6A1, IRF8, TRMT5, NME4, DLST, MBOAT2, ATP6V0E2, SLC27A5, VWA8, NDRG2, ANG, TOMM22, MRPS27, ALDH3A2, NME3, TNIK, SFTPB, PRR7, TLK2,
UBE2S, PBX1, MRPS33, SLA, MZT2A, GDI2, USP48, QDPR, SNRNP40, COMMD10, ECHDC2, NCKIPSD, BCL2, CAPNS1, SPCS1, TIMM9, RPL13, CD151, FABP7, RIPOR2, FUCA1, TIMM13, STX10, SLC27A2, UQCR10

Decreased expression (250):
HS2ST1, SSBP2, CHAC1, SCGB1D2, ASS1, SCGB2A1, IL1R1, HSPA1A, TFPI2, PELI1, AMIGO2, MUC16, HSPA6, MGLL, SLC30A1, KRT23, SLC39A8, HSPA2, ANXA1, SST, AQP3, TGFBI, DKK1, APOD, SLC38A1,
ANPEP, CP, PERP, ALDH7A1, CLDN10, OSR2, RAB9A, MX1, ARHGAP29, ALOX5, KRT14, HSPB1, TXN, CPM, PEG10, SCGB2A2, UCP2, INAVA, PKP2, GARS1, NT5E, MMP10, ADGRG2, TPBG, CLEC2B,
PLIN2, RCBTB2, CRISP3, LYPD1, F2RL1, SNAI2, COL15A1, AKR1C1, ITPRID2, SERPINA5, RAMP1, WT1, TMPRSS4, IFI44, IER5, FRZB, LAMB1, SPON2, PLAAT3, POSTN, BCAT1, XIC, AHNAK2, AKR1C2, SYBU,
SERPINA1, DEFB1, STC1, ANXA4, ZNF706, RTN4, HMOX1, CDKN1A, S100A11, MCAM, H1-2, CXCL1, PLXNA1, TM4SF1, RABGGTB, PPP1R3C, AGAP1, DDAH1, PLK2, TSPAN12, FGFR1, VEGFA, H2BC5, CYP1B1, SCPEP1,
MICB, LPAR6, G0S2, OSBPL3, PTN, S100P, MXRA5, QPRT, DKFZP586I1420, ANKRD11, IFI27, HOMER3, PAPSS1, TPPP3, PLLP, ASRGL1, TUFT1, YBX3, DHRS2, CAV1, MATN2, ATP2B1, H2AC6, VTCN1, NECTIN3,
SGCE, MMP7, TIPARP, SPATS2L, CCNG2, PLAU, PROM1, LGALS3, RTN2, TFRC, DEPTOR, TGFA, SLC20A1, PALMD, PLXNB2, LMO2, NPAS2, IGF2BP3, NBPF10, ELF3, CLDN1, HGF, SEPTIN10, SLCO3A1, IPO13,
HSPA9, DOCK4, MEN1, IGFBP1, OLFML3, IGF2R, ARNT2, NID1, ST6GAL1, GABRP, CCN2, CYP26B1, GAS6, SYNM, FSCN1, TRIM29, CTSV, ITGAV, KLK5, TAP1, GADD45A, SCRG1, RRAD, RUNX3, DUSP10,
MT1H, PDGFD, ALB, MICALL2, CTSL, DDX21, STS, FNDC3B, EIF6, DUSP11, GPX7, GAREM1, ABCG1, SKIC2, PSAT1, RXYLT1, CXADR, NCKAP1, JAK1, PRKCI, FZD6, TUBA4A, CFI, BRD4, ZFP36L1,
HIP1R, STAB1, FABP5, ACSL4, ENPEP, OSBPL10, PTK2B, MYO1B, SERPINB2, NRCAM, INHBB, HAUS3, SLC35D1, DMD, GNE, RNF19B, PBLD, AMOTL2, CRYAB, SERPINH1, BCAR3, PRUNE2, TPM1, DDIT3, ASAH1,
CARD10, GLDC, MID1, GRB7, BTG1, PTGS1, MYRF, FCGR2B, HACD2, ARHGDIB, GABRE, CTSD, F13A1, THSD7A, TMEM70, MFAP3L, GPC5, SH3YL1, CLCN4, TACSTD2, KLF10, PLCXD1, AKR1C3, MAST4, VPS13C

Link: https://ncbi.nlm.nih.gov/gene/4051
